Gene set: CRCGN008_HEPG2_24H:N22
Species: Homo sapiens
Database: Harmonizome dataset Carcinogenome Chemical Perturbation Carcinogenicity Signatures
Description: TCDD-dioxin 6.25 nm perturbation at 24 h in HEPG2 (Carcinogenome)
Set type: small molecule perturbation
Association: gene-small molecule perturbation associations by differential expression of gene following small molecule perturbation
Measurement: gene expression by L1000 assay

Increased expression (63):
TIMP2, ZFP36, GNAI1, ADRB2, EPHB2, DYNLT3, MLLT11, SQOR, PLS1, TXNRD1, GPER1, HMOX1, RAP1GAP, UGDH, MVP, NFKBIA, HEBP1, ID2, CEBPD, CGRRF1, PRKCH, POLD4, TRIM13, IKBKE, NMU,
MAPKAPK2, SSBP2, FAH, TIPARP, DEFA5, DDX42, ACOT9, BAG3, CRYZ, DEFA6, WFS1, GPATCH8, TGFBI, CHN1, SMAD3, PPARG, PLOD2, TBPL1, CYTH1, KIF20A, PSMB8, SORBS3, SEC61A1, TMEM50A, ANO10,
MINDY1, CREG1, LPGAT1, SOCS2, GCLC, RSU1, MMAB, ARHGEF17, STAP2, COMMD10, RAB21, SRC, WNT8B

Decreased expression (44):
SLC35F2, LDHD, TARBP1, IARS2, ISOC1, HMGCS1, ST6GALNAC2, PSRC1, CEBPA, CCNB2, B4GAT1, CDKN1B, RGS2, C5, OXA1L, HSD17B11, CLTB, AZGP1, AURKB, TRAPPC8, LSM6, TXNDC9, ERBB2, SPAG4, EGLN1,
YKT6, CCNA2, WBP2, AARS1, ALDOC, CCL19, VAT1, ETHE1, CDK4, POLM, SCAP, SSNA1, DHCR7, ACAA1, SUV39H1, MYBBP1A, MYC, RNF44, CXCR2
